Organism: Homo sapiens
Source: Harmonizome dataset Tahoe Therapeutics Tahoe 100M Perturbation Atlas
Set type: drug perturbation
Association: gene-drug perturbation associations by differential expression of gene following drug perturbation
Measurement: gene expression by RNA-seq

Increased expression (89):
- COL1A1 (collagen type I alpha 1 chain)
- COL6A3 (collagen type VI alpha 3 chain)
- HMGA2 (high mobility group AT-hook 2)
- HERC4 (HECT and RLD domain containing E3 ubiquitin protein ligase 4)
- INHBA (inhibin subunit beta A)
- FNIP1 (folliculin interacting protein 1)
- NALF1 (NALCN channel auxiliary factor 1)
- ARID4B (AT-rich interaction domain 4B)
- SGIP1 (SH3GL interacting endocytic adaptor 1)
- NCKAP1 (NCK associated protein 1)
- RBM33 (RNA binding motif protein 33)
- ROCK2 (Rho associated coiled-coil containing protein kinase 2)
- MSI2 (musashi RNA binding protein 2)
- RORA (RAR related orphan receptor A)
- GPHN (gephyrin)
- SCAF11 (SR-related CTD associated factor 11)
- FN1 (fibronectin 1)
- ASH1L (ASH1 like histone lysine methyltransferase)
- PDE10A (phosphodiesterase 10A)
- PUM2 (pumilio RNA binding family member 2)
- ABI1 (abl interactor 1)
- BRIP1 (BRCA1 interacting DNA helicase 1)
- RAB7A (RAB7A, member RAS oncogene family)
- NIPBL (NIPBL cohesin loading factor)
- N4BP2L2 (NEDD4 binding protein 2 like 2)
- FRMD5 (FERM domain containing 5)
- RERE (arginine-glutamic acid dipeptide repeats)
- RUNX1 (RUNX family transcription factor 1)
- ZNF292 (zinc finger protein 292)
- ANKRD11 (ankyrin repeat domain 11)
- OSBPL8 (oxysterol binding protein like 8)
- WAC (WW domain containing adaptor with coiled-coil)
- NAV1 (neuron navigator 1)
- STC1 (stanniocalcin 1)
- ARHGAP32 (Rho GTPase activating protein 32)
- GBE1 (1,4-alpha-glucan branching enzyme 1)
- FMNL2 (formin like 2)
- NRCAM (neuronal cell adhesion molecule)
- DCBLD2 (discoidin, CUB and LCCL domain containing 2)
- MYCBP2 (MYC binding protein 2)
- DSCAM (DS cell adhesion molecule)
- PNISR (PNN interacting serine and arginine rich protein)
- HSPD1 (heat shock protein family D (Hsp60) member 1)
- KDM4C (lysine demethylase 4C)
- ERBIN (erbb2 interacting protein)
- PABPC1 (poly(A) binding protein cytoplasmic 1)
- EEF2 (eukaryotic translation elongation factor 2)
- ESYT2 (extended synaptotagmin 2)
- HIF1A (hypoxia inducible factor 1 subunit alpha)
- SIPA1L3 (signal induced proliferation associated 1 like 3)
- ZNF609 (zinc finger protein 609)
- ATP13A3 (ATPase 13A3)
- SMYD3 (SET and MYND domain containing 3)
- NAMPT (nicotinamide phosphoribosyltransferase)
- MACF1 (microtubule actin crosslinking factor 1)
- CD55 (CD55 molecule (Cromer blood group))
- CAVIN1 (caveolae associated protein 1)
- TGFBI (transforming growth factor beta induced)
- CD2AP (CD2 associated protein)
- UACA (uveal autoantigen with coiled-coil domains and ankyrin repeats)
- MAP4K4 (mitogen-activated protein kinase kinase kinase kinase 4)
- AOPEP (aminopeptidase O (putative))
- LPP (LIM domain containing preferred translocation partner in lipoma)
- RBM39 (RNA binding motif protein 39)
- PICALM (phosphatidylinositol binding clathrin assembly protein)
- PDE4D (phosphodiesterase 4D)
- TRIO (trio Rho guanine nucleotide exchange factor)
- NF1 (neurofibromin 1)
- ATXN1 (ataxin 1)
- DOCK4 (dedicator of cytokinesis 4)
- NEDD4L (NEDD4 like E3 ubiquitin protein ligase)
- EFNA5 (ephrin A5)
- HIVEP2 (HIVEP zinc finger 2)
- ELL2 (elongation factor for RNA polymerase II 2)
- FLNB (filamin B)
- OXR1 (oxidation resistance 1)
- MYO10 (myosin X)
- GLG1 (golgi glycoprotein 1)
- MAML3 (mastermind like transcriptional coactivator 3)
- KMT2E (lysine methyltransferase 2E (inactive))
- P4HB (prolyl 4-hydroxylase subunit beta)
- BPTF (bromodomain PHD finger transcription factor)
- KANSL1 (KAT8 regulatory NSL complex subunit 1)
- CCNI (cyclin I)
- SMG1 (SMG1 nonsense mediated mRNA decay associated PI3K related kinase)
- NFAT5 (nuclear factor of activated T cells 5)
- SLC38A1 (solute carrier family 38 member 1)
- BIRC6 (baculoviral IAP repeat containing 6)
- MYOF (myoferlin)

Decreased expression (100):
- HSPA5 (heat shock protein family A (Hsp70) member 5)
- HSP90B1 (heat shock protein 90 beta family member 1)
- TMSB10 (thymosin beta 10)
- GAPDH (glyceraldehyde-3-phosphate dehydrogenase)
- IGFBP3 (insulin like growth factor binding protein 3)
- CANX (calnexin)
- SCD (stearoyl-CoA desaturase)
- UBR5 (ubiquitin protein ligase E3 component n-recognin 5)
- FAM13A (family with sequence similarity 13 member A)
- WSB1 (WD repeat and SOCS box containing 1)
- CNOT2 (CCR4-NOT transcription complex subunit 2)
- ERO1A (endoplasmic reticulum oxidoreductase 1 alpha)
- RPL35A (ribosomal protein L35a)
- TPT1 (tumor protein, translationally-controlled 1)
- EIF1 (eukaryotic translation initiation factor 1)
- RPS6 (ribosomal protein S6)
- ACTG1 (actin gamma 1)
- CUX1 (cut like homeobox 1)
- FTL (ferritin light chain)
- MED13L (mediator complex subunit 13L)
- EXT1 (exostosin glycosyltransferase 1)
- CDH13 (cadherin 13)
- GOLGA4 (golgin A4)
- RPS8 (ribosomal protein S8)
- SLC2A3 (solute carrier family 2 member 3)
- ASPH (aspartate beta-hydroxylase)
- NDRG1 (N-myc downstream regulated 1)
- FNDC3A (fibronectin type III domain containing 3A)
- P4HA1 (prolyl 4-hydroxylase subunit alpha 1)
- MT2A (metallothionein 2A)
- RPL23 (ribosomal protein L23)
- CD44 (CD44 molecule (IN blood group))
- HSP90AB1 (heat shock protein 90 alpha family class B member 1)
- OGA (O-GlcNAcase)
- RBPJ (recombination signal binding protein for immunoglobulin kappa J region)
- ATP2B1 (ATPase plasma membrane Ca2+ transporting 1)
- KTN1 (kinectin 1)
- GPC6 (glypican 6)
- NAP1L1 (nucleosome assembly protein 1 like 1)
- FTH1 (ferritin heavy chain 1)
- HNRNPA2B1 (heterogeneous nuclear ribonucleoprotein A2/B1)
- EGFR (epidermal growth factor receptor)
- DLG1 (discs large MAGUK scaffold protein 1)
- PDE3A (phosphodiesterase 3A)
- MED13 (mediator complex subunit 13)
- DPP10 (dipeptidyl peptidase like 10)
- OSMR (oncostatin M receptor)
- B2M (beta-2-microglobulin)
- CXCL8 (C-X-C motif chemokine ligand 8)
- VIM (vimentin)
- GLIS3 (GLIS family zinc finger 3)
- TNKS (tankyrase)
- MRPS6 (mitochondrial ribosomal protein S6)
- GNAS (GNAS complex locus)
- ANKHD1 (ankyrin repeat and KH domain containing 1)
- ZBTB20 (zinc finger and BTB domain containing 20)
- PTMA (prothymosin alpha)
- PTPN12 (protein tyrosine phosphatase non-receptor type 12)
- ZFAND3 (zinc finger AN1-type containing 3)
- VMP1 (vacuole membrane protein 1)
- AHNAK (AHNAK nucleoprotein)
- RABGEF1 (RAB guanine nucleotide exchange factor 1)
- NR3C1 (nuclear receptor subfamily 3 group C member 1)
- YWHAZ (tyrosine 3-monooxygenase/tryptophan 5-monooxygenase activation protein zeta)
- ITGA2 (integrin subunit alpha 2)
- PSD3 (pleckstrin and Sec7 domain containing 3)
- ADAMTS6 (ADAM metallopeptidase with thrombospondin type 1 motif 6)
- ZSWIM6 (zinc finger SWIM-type containing 6)
- PLOD2 (procollagen-lysine,2-oxoglutarate 5-dioxygenase 2)
- NKD1 (NKD inhibitor of Wnt signaling pathway 1)
- CEP170 (centrosomal protein 170)
- USP34 (ubiquitin specific peptidase 34)
- LIMS1 (LIM zinc finger domain containing 1)
- AKAP12 (A-kinase anchoring protein 12)
- SPAG9 (sperm associated antigen 9)
- FNDC3B (fibronectin type III domain containing 3B)
- SLC5A3 (solute carrier family 5 member 3)
- COL6A1 (collagen type VI alpha 1 chain)
- DST (dystonin)
- RICTOR (RPTOR independent companion of MTOR complex 2)
- KCNQ5 (potassium voltage-gated channel subfamily Q member 5)
- HELZ (helicase with zinc finger)
- TMSB4X (thymosin beta 4 X-linked)
- ANXA2 (annexin A2)
- TMEM165 (transmembrane protein 165)
- UBE2E2 (ubiquitin conjugating enzyme E2 E2)
- ITGB1 (integrin subunit beta 1)
- WDFY3 (WD repeat and FYVE domain containing 3)
- SPIDR (scaffold protein involved in DNA repair)
- KMT2C (lysine methyltransferase 2C)
- BACE2 (beta-secretase 2)
- TXNRD1 (thioredoxin reductase 1)
- SAMD4A (sterile alpha motif domain containing 4A)
- ENO1 (enolase 1)
- HSP90AA1 (heat shock protein 90 alpha family class A member 1)
- JMJD1C (jumonji domain containing 1C)
- IMMP2L (inner mitochondrial membrane peptidase subunit 2)
- REV3L (REV3 like, DNA directed polymerase zeta catalytic subunit)
- DOCK5 (dedicator of cytokinesis 5)
- LDHA (lactate dehydrogenase A)

Set: Benztropine (mesylate)_NCI-H596
Benztropine (mesylate) perturbation in NCI-H596 cell line (Tahoe Therapeutics)
